CPC020 VCAP 24H-danazol-10.0
Homo sapiens, Enrichr library LINCS L1000 Chem Pert

Set type: genes differentially expressed after treatment with a drug or compound
Resource: https://clue.io/

Up-regulated or higher (63):
IFNA2, CIB2, C5, CFH, ALOX5AP, APOE, DYNLL1, ME2, PSMD9, BIN3-IT1, F11R, DNMT3L, CYLD, ATF7IP, MOG, TRAPPC6A, PLS1, GPR161, NUP210, GCLC, CST8, ARID5B, PTPN2, UBOX5, ERG,
ABI2, MARS1, KRT19P2, EDEM3, ZWILCH, C6orf47, PATJ, GFAP, CLCNKB, LSM14A, ANP32A, ADCYAP1, AMDHD2, MTCL1, CD79B, CCDC144A, DLEC1, NOX4, CYP2R1, SHTN1, CD84, AASS, AKR1C2, DAP, PAFAH1B1,
TM4SF1, CEBPD, DGKE, PKIG, ADH5, GADD45B, CLCN7, AKAP13, CAPRIN1, ATP2B1, BAIAP2, RBPMS, KCNJ14

Down-regulated or lower (92):
- ABCF3 (ATP binding cassette subfamily F member 3)
- ABHD2 (abhydrolase domain containing 2, acylglycerol lipase)
- ADCY1 (adenylate cyclase 1)
- ADGRB1 (adhesion G protein-coupled receptor B1)
- ADGRE3 (adhesion G protein-coupled receptor E3)
- AKT1 (AKT serine/threonine kinase 1)
- AMBRA1 (autophagy and beclin 1 regulator 1)
- AMH (anti-Mullerian hormone)
- AP1S1 (adaptor related protein complex 1 subunit sigma 1)
- AP1S2 (adaptor related protein complex 1 subunit sigma 2)
- ARF1 (ARF GTPase 1)
- ARL1 (ARF like GTPase 1)
- ARL4A (ARF like GTPase 4A)
- ARMC8 (armadillo repeat containing 8)
- ASH1L (ASH1 like histone lysine methyltransferase)
- ATP6V1D (ATPase H+ transporting V1 subunit D)
- ATP8B2 (ATPase phospholipid transporting 8B2)
- BAHD1 (bromo adjacent homology domain containing 1)
- BEX4 (brain expressed X-linked 4)
- BLOC1S1 (biogenesis of lysosomal organelles complex 1 subunit 1)
- C6orf62 (chromosome 6 open reading frame 62)
- CAPZB (capping actin protein of muscle Z-line subunit beta)
- CCNC (cyclin C)
- CD320 (CD320 molecule)
- CD3E (CD3 epsilon subunit of T-cell receptor complex)
- CD47 (CD47 molecule)
- CD6 (CD6 molecule)
- CDKN2D (cyclin dependent kinase inhibitor 2D)
- CGREF1 (cell growth regulator with EF-hand domain 1)
- CHMP6 (charged multivesicular body protein 6)
- CHRNA2 (cholinergic receptor nicotinic alpha 2 subunit)
- CIAO3 (cytosolic iron-sulfur assembly component 3)
- CLK4 (CDC like kinase 4)
- CNOT4 (CCR4-NOT transcription complex subunit 4)
- CNTNAP1 (contactin associated protein 1)
- COA1 (cytochrome c oxidase assembly factor 1)
- COBLL1 (cordon-bleu WH2 repeat protein like 1)
- CPLANE1 (ciliogenesis and planar polarity effector complex subunit 1)
- CRK (CRK proto-oncogene, adaptor protein)
- CRNN (cornulin)
- DCAKD (dephospho-CoA kinase domain containing)
- DEGS1 (delta 4-desaturase, sphingolipid 1)
- DENR (density regulated re-initiation and release factor)
- DLGAP1 (DLG associated protein 1)
- DOCK5 (dedicator of cytokinesis 5)
- DRD3 (dopamine receptor D3)
- DUSP3 (dual specificity phosphatase 3)
- EED (embryonic ectoderm development)
- EFCAB14 (EF-hand calcium binding domain 14)
- EID1 (EP300 interacting inhibitor of differentiation 1)
- EIF4EBP1 (eukaryotic translation initiation factor 4E binding protein 1)
- FAM120A (family with sequence similarity 120 member A)
- FAXDC2 (fatty acid hydroxylase domain containing 2)
- FERMT2 (FERM domain containing kindlin 2)
- FGA (fibrinogen alpha chain)
- FKBP4 (FKBP prolyl isomerase 4)
- FOLH1 (folate hydrolase 1)
- GABRR2 (gamma-aminobutyric acid type A receptor subunit rho2)
- GK (glycerol kinase)
- GPX1 (glutathione peroxidase 1)
- GRK3 (G protein-coupled receptor kinase 3)
- GUCY1A2 (guanylate cyclase 1 soluble subunit alpha 2)
- H2AC6 (H2A clustered histone 6)
- HAUS6 (HAUS augmin like complex subunit 6)
- HESX1 (HESX homeobox 1)
- HGF (hepatocyte growth factor)
- HLA-DRA (major histocompatibility complex, class II, DR alpha)
- HTR3A (5-hydroxytryptamine receptor 3A)
- IKBKB (inhibitor of nuclear factor kappa B kinase subunit beta)
- IKBKE (inhibitor of nuclear factor kappa B kinase subunit epsilon)
- IL1B (interleukin 1 beta)
- INTS3 (integrator complex subunit 3)
- KIF14 (kinesin family member 14)
- LINC00652 (long independently transcribed non-coding RNA 652)
- MYL9 (myosin light chain 9)
- NALF2 (NALCN channel auxiliary factor 2)
- NRG1 (neuregulin 1)
- NUP133 (nucleoporin 133)
- PAFAH1B3 (platelet activating factor acetylhydrolase 1b catalytic subunit 3)
- PIP4K2B (phosphatidylinositol-5-phosphate 4-kinase type 2 beta)
- PLEKHH3 (pleckstrin homology, MyTH4 and FERM domain containing H3)
- PSMG1 (proteasome assembly chaperone 1)
- RPL39L (ribosomal protein L39 like)
- SHB (SH2 domain containing adaptor protein B)
- SMAD3 (SMAD family member 3)
- SMNDC1 (survival motor neuron domain containing 1)
- SPTAN1 (spectrin alpha, non-erythrocytic 1)
- STAT5B (signal transducer and activator of transcription 5B)
- TGFBR2 (transforming growth factor beta receptor 2)
- TJP1 (tight junction protein 1)
- TRAPPC13 (trafficking protein particle complex subunit 13)
- UBE3B (ubiquitin protein ligase E3B)
